Organism: Homo sapiens
Source: Enrichr library Microbe Perturbations from GEO
Set type: genes differentially expressed after infection
Resource: http://www.ncbi.nlm.nih.gov/geo/

Up-regulated or higher (392):
ACOD1, ACTR6, ADGRA3, AMN1, AMZ2P1, ANAPC10, ANKRD1, ANKRD12, ANKRD44, APOBEC3A_B, APOBEC3G, ARAP2, ARB2A, ARHGAP11A, ARHGAP11B, ARID4A, ARID4B, ARRDC3, ATOSA, B3GNT5, BAMBI, BATF2, BAZ1A, BAZ2B, BBS10,
BBX, BIRC3, BMPR2, BRCA1, BRD7, BUB1, C11orf71, C17orf75, C1GALT1, C1orf54, C21orf91, C4orf33, CARD16, CASP1, CASP10, CCDC102B, CCDC59, CCDC66, CCDC91, CCL2, CCL20, CCL3, CCL3L3, CCL4, CCL4L1,
CCL5, CCL7, CCL8, CCNB1, CCNL1, CCP110, CD274, CD69, CD80, CENPU, CEP15, CEP162, CEP170P1, CEP192, CEP70, CGAS, CH25H, CHMP5, CHURC1, CLEC4E, CLECL1, CLIC2, COG2, COPS4, COQ3,
COX7B, CREBRF, CRIPT, CSRNP1, CWC15, CXCL10, CXCL11, CXCL8, CXCL9, DAPP1, DBF4, DCAF17, DDX60, DHX58, DLEU2, DLG1, DNAJB4, DPP4, DPY19L2, DTX3L, DUSP19, DYNLT1, EEF1AKMT2, EFL1P1, EIF2AK2,
ELK3, ELMOD2, EPC2, EPM2AIP1, EPSTI1, EXOC6B, FAF1, FAM111A, FAM151B, FAM177A1, FANCL, FBXO32, FCHSD2, FLJ30064, GADD45B, GBP2, GBP3, GBP4, GBP5, GBP7, GCA, GCH1, GIMAP2, GORAB, GPR141,
GPR155, GPR160, GPR180, GPR34, GPR82, GPS2, GTF2A2, GZMK, H2BC4, H2BC7, H3C11, HACD4, HAVCR1, HAX1, HCAR3, HERC5, HERC6, HIVEP2, HLTF, HS3ST3B1, IDO1, IFI16, IFI44, IFI44L, IFIH1,
IFIT1, IFIT1B, IFIT2, IFIT3, IFIT5, IFITM1, IFITM3, IFNA13, IFNA8, IFNB1, IFT88, IL10RA, IL18, IL1B, IL1R1, IL6ST, IL7R, ILF3-DT, IQCB1, IRF1, ITGB3BP, JCHAIN, JMJD1C, JRKL, KIAA0040,
KITLG, KLF4, KLHDC2, KPNA5, KRABD4, KRCC1, LACC1, LAMP3, LARP7, LDAH, LMBRD2, LOC100131541, LOC1720, LOC400590, LOC646358, LOC728323, LPAR6, LRRC37A3, LRRC37A4P, LRRK2, LXN, LY96, LYPLAL1, LYZL2, MAP2K5,
MAP3K8, MAPK6, MASTL, MED4, MIR155HG, MIS18BP1, MMP8, MOP-1, MORN2, MOSPD1, MS4A1, MS4A7, MSL3B, MX1, MX2, MXD1, MYLIP, NAB1, NAF1, NAMPT, NBN, NDUFB3, NDUFB6, NFIL3, NFKBIZ,
NIPSNAP3A, NMI, NMRK1, NR4A2, NSA2, NT5C3A, OAS1, OAS2, OASL, OFD1, ORC3, OTUD1, OTUD4, PALS1, PARP14, PARP9, PCF11, PELI1, PEX2, PFDN4, PHF11, PIGF, PIGK, PIH1D2, PIWIL4,
PLK2, PLSCR1, PMAIP1, PML, PMS2P1, PNISR, PNPT1, POGLUT1, POLB, POP5, POPDC2, PPA1, PPM1K, PRDM1, PRIM2, PSMB8, PTGS2, PTX3, PUS7, RAB28, RBBP6, RGS1, RGS13, RIC1, RIDA,
RIGI, RIPK1, RMDN1, RND3, RNF138, RNF144B, RPAP3, RPF2, RPL26, RPS27L, RPS29, RSAD2, RTP4, RUMY1, RUMY4, SAMD9, SAMD9L, SAMSN1, SARNP, SATB1, SAV1, SCARNA9, SCML1, SELENOP, SERPINB9,
SKIL, SLC16A6, SLC18B1, SLFN12L, SLFN5, SMPDL3A, SNORA73A, SNORD116-1, SNORD116-14, SNORD116-15, SNORD116-19, SNORD116-2, SNORD116-21, SNORD116-8, SNORD116-9, SNORD13, SNORD45A, SNORD45B, SNORD49B, SNORD54, SNORD60, SNORD68, SNORD72, SNRPG, SP110,
SPDL1, SREK1IP1, STK17B, SUCNR1, SUMO1, SUMO1P3, TAGAP, TANK, TASL, TBC1D31, TBC1D5, TCF4, TDRD7, TERF1, TFPI, THAP2, TIFA, TIPARP, TJP1, TLR10, TMEM128, TNF, TNFAIP3, TNFAIP6, TNFSF10,
TNIP3, TPRKB, TRAFD1, TRAPPC2, TRIM21, TRIM48, TRIM69, TRIP11, TSLIG1, TSNAX-DISC1, TXK, TXLNB, UFSP2, USP13, USP18, USP41P, USPL1, UTP15, VBP1, VNN2, VPS50, VPS54, WASHC3, WBP4, WDR70,
XAF1, ZBTB35, ZC2HC1A, ZC3H11A, ZCCHC2, ZNF100, ZNF217, ZNF252P, ZNF271P, ZNF487, ZNF518A, ZNF558, ZNF585B, ZNF626, ZNF667-AS1, ZNF83, ZNF93

Down-regulated or lower (208):
AARS2, ADAMTS14, ADORA2A-AS1, AIPL1, AIRE, ALPG, AMDHD2, ARHGAP40, BARHL2, BCAS4, BRD3OS, BRI3BP, BTG2, BTNL2, BTNL9, C1QTNF4, C2CD4B, C2CD4C, CABP2, CALHM2, CALHM3, CDC14C, CHST14, CHST15, CLDND2,
CLEC17A, COL11A2, CPN2, CST4, CTU1, CYSRT1, DEFB124, DUSP2, DUSP9, EDN2, ELFN1, ELN, EPO, ERVFC1-1, EXOC3L2, FAM86FP, FAM99A, FCN2, FERD3L, FITM2, FLJ22184, FLJ32154, FLJ44896, FOXP3, FZD2,
GAL3ST4, GATA1, GATD1, GP6, GPR139, GPR37L1, GSC2, GUCA2A, HEYL, HHIPL1, HID1, HTR3A, IFFO2, IFNL2, IGLON5, IL17C, INSL3, IQCC, KBTBD11, KCNK15, KCTD6, KIAA2013, KLK13, KREMEN2, KRTAP10-11,
KRTAP10-3, KRTAP10-4, KRTAP10-7, KRTAP12-4, KRTAP4-11, KRTAP4-12, KRTAP4-3, KRTAP4-8, KRTAP4-9, KRTAP5-1, KRTAP5-10, KRTAP5-4, LCE1E, LCE3A, LEFTY1, LEFTY2, LGI2, LHB, LINC01587, LMNTD2, LOC100129112, LOC100129484, LOC100131170, LOC100131496, LOC100287869,
LOC100288160, LOC100505502, LOC158960, LOC388022, LOC441233, LOC644172, LRRC14B, LRRC26, LRRC4B, LSAMP, LY6G6D, LY86-AS1, MAGEA8, METRNL, MIR133B, MIR187, MIR212, MIR218-2, MIR23A, MIR326, MIR339, MIR99B, MIRLET7BHG, MREG, MRGPRD,
MYCNOS, NKX2-4, NKX2-6, NME9, NPPC, NPY, NT5DC4, OR10H1, OXT, PCDHB3, PHF13, PHF23, PHLDA1, PLA2G2F, PLA2G4F, PMS2P3, POU5F2, PPY, PRLHR, PRM3, PROKR1, PRSS40A, PRSS57, PTH2, PTP4A3,
QPCTL, RASL11B, RHEX, RNU12, ROBO3, ROBO4, RPRM, SBK2, SEPT5-GP1BB, SH2D3A, SLC12A4, SLC35G3, SLC35G6, SLC5A3, SLC6A20, SMIM24, SMIM5, SNHG12, SNORA61, SNORA62, SNORA70, SNORA80B, SNORD30, SNORD59B, SNORD74,
SOX8, SOX9, SP7, SPN, SUSD5, SYDE1, SYT15, TEKTIP1, TFR2, THUMPD3-AS1, THY1, TLR9, TLX2, TMEM229A, TMEM82, TNFRSF13B, TOPAZ1, TTTY13, UNCX, UPK3A, VWA1, WFDC2, XCR1, ZFP30, ZMYND19,
ZNF264, ZNF296, ZNF324, ZNF503-AS2, ZNF579, ZNF696, ZNF786, ZXDA

Set: H1N1 influenza virus_human_macrophage_GDS3595_microbe:92
Study: GDS3595
